Organism: Homo sapiens
Source: Harmonizome dataset Tahoe Therapeutics Tahoe 100M Perturbation Atlas
Set type: drug perturbation
Association: gene-drug perturbation associations by differential expression of gene following drug perturbation
Measurement: gene expression by RNA-seq

Increased expression (100):
MT2A AKAP12 MT1X VIM TOP2A PTMA SERPINE1 USP3 ITGB1 RTN4 HIF1A PRRC2C DGKD KLF7 RB1CC1 OGA B2M VEZT GOLGA4 TNIP1 MIS18BP1 SMURF1 CDCA2 ADAM17 NGLY1
TMSB10 UBA6 ANKRD11 TBK1 GGNBP2 TFPI NRIP1 AXL HELZ FGD6 ATP13A3 SMURF2 ITGA2 USP47 UBR5 FAM107B ARL5B BASP1 ANLN AGFG1 RBM25 TOP2B MAP3K2 NAP1L1 NUP58
CEP95 MSN SPAG9 FMNL2 PDGFA ACBD3 CKAP5 WDR43 MKI67 RASA2 WRN ARHGAP5 HSP90AB1 PDCD5 BMAL2 THOC2 DHX15 SUCO NPEPPS KTN1 PABPC1 RRM2 PTPRJ MARCHF6 CDC27
PNISR CHD1 SMC5 ESCO1 NAMPT DHX29 ACTR3 RAB8B DENND5A PNPT1 NPM1 PDCD6IP FA2H SBF2 LUC7L3 RPS19 PPP2R2A PTPN12 TM9SF3 MINDY2 NUFIP2 SMAD4 CD47 FEZ2 IBTK

Decreased expression (100):
PDE4D, EFNA5, IGFBP3, PDE10A, EGFR, THSD4, KYNU, RNF213, EXT1, ZSWIM6, ZBTB20, ALCAM, IGF1R, NDRG1, PAPPA, AUTS2, HSP90B1, HSPA5, MAML3, CD55, ACTG1, DOCK5, AHNAK, MYO1E, INTS6,
EHBP1, PITPNC1, SP100, SLC35F3, VCL, SOD2, LIMCH1, NCOA7, RHCG, TNS3, PTPRM, PRKCA, ASPH, MKLN1, ANXA2, HERC4, KCNMA1, GLIS3, CRIM1, LPP, ANXA1, ST6GAL2, PTGS2, PALLD, RIGI,
LDHA, SQSTM1, PDLIM5, GAPDH, MDM2, TPM1, ZCCHC7, AADAC, CSGALNACT1, PRKCE, ERN1, IMMP2L, NRG1, RAD51B, ZC3H12C, FNDC3B, SLCO1B3-SLCO1B7, PSD3, CUX1, FBXO11, GPRC5A, SAMD4A, GOLGB1, PARD3, MACF1,
ALDH1A1, CEMIP, CANX, TANC2, SPTBN1, ARIH1, DYNC1H1, TEAD1, TTC28, DUSP16, ATG7, PKM, KANK1, CXCL8, MCU, LMO7, YWHAZ, ZNF609, AGAP1, SHANK2, ASAP1, BICC1, EXOC4, AHNAK2, SEMA4B

Set: Indacaterol (maleate)_A549
Indacaterol (maleate) perturbation in A549 cell line (Tahoe Therapeutics)
